# BRD-K57080016_selumetinib_HT29_24_h_3.33_um

Organism: Homo sapiens
Source: Harmonizome dataset LINCS L1000 CMAP Signatures of Differentially Expressed Genes for Small Molecules
Set type: small molecule perturbation
Association: gene-small molecule associations by differential expression of gene following small molecule perturbation
Measurement: gene expression by L1000 assay

Increased expression (147):
- 1060P11.3
- AAMDC (adipogenesis associated Mth938 domain containing)
- ABAT (4-aminobutyrate aminotransferase)
- ACKR3 (atypical chemokine receptor 3)
- ADD3 (adducin 3)
- ADH1C (alcohol dehydrogenase 1C (class I), gamma polypeptide)
- AFF1 (ALF transcription elongation factor 1)
- ALDH1A1 (aldehyde dehydrogenase 1 family member A1)
- ALDOB (aldolase, fructose-bisphosphate B)
- ANK3 (ankyrin 3)
- ARID4B (AT-rich interaction domain 4B)
- ASPN (asporin)
- ATP9A (ATPase phospholipid transporting 9A)
- BASP1 (brain abundant membrane attached signal protein 1)
- BAZ2B (bromodomain adjacent to zinc finger domain 2B)
- BEX1 (brain expressed X-linked 1)
- BTN3A2 (butyrophilin subfamily 3 member A2)
- C1RL (complement C1r subcomponent like)
- CCNG2 (cyclin G2)
- CDKN1C (cyclin dependent kinase inhibitor 1C)
- CEACAM6 (CEA cell adhesion molecule 6)
- CEBPA (CCAAT enhancer binding protein alpha)
- CES1 (carboxylesterase 1)
- CES2 (carboxylesterase 2)
- CHPT1 (choline phosphotransferase 1)
- CTSA (cathepsin A)
- CTSB (cathepsin B)
- CTSS (cathepsin S)
- DDIT4 (DNA damage inducible transcript 4)
- DHRS7 (dehydrogenase/reductase 7)
- DIAPH2 (diaphanous related formin 2)
- DNAJB2 (DnaJ heat shock protein family (Hsp40) member B2)
- DUSP22 (dual specificity phosphatase 22)
- EFNA1 (ephrin A1)
- ELF1 (E74 like ETS transcription factor 1)
- ELF3 (E74 like ETS transcription factor 3)
- EPB41L4B (erythrocyte membrane protein band 4.1 like 4B)
- ERBB2 (erb-b2 receptor tyrosine kinase 2)
- ERBB3 (erb-b2 receptor tyrosine kinase 3)
- ERGIC3 (ERGIC and golgi 3)
- F13A1 (coagulation factor XIII A chain)
- FCGBP (Fc gamma binding protein)
- FOLH1 (folate hydrolase 1)
- FOXO3 (forkhead box O3)
- FOXO4 (forkhead box O4)
- FUCA1 (alpha-L-fucosidase 1)
- FXR1 (FMR1 autosomal homolog 1)
- GABARAP (GABA type A receptor-associated protein)
- GALNT12 (polypeptide N-acetylgalactosaminyltransferase 12)
- GLUL (glutamate-ammonia ligase)
- GPX3 (glutathione peroxidase 3)
- GRN (granulin precursor)
- GSN (gelsolin)
- HADHA (hydroxyacyl-CoA dehydrogenase trifunctional multienzyme complex subunit alpha)
- HBP1 (HMG-box transcription factor 1)
- HLA-DQA1 (major histocompatibility complex, class II, DQ alpha 1)
- HLA-E (major histocompatibility complex, class I, E)
- HMOX1 (heme oxygenase 1)
- HOOK2 (hook microtubule tethering protein 2)
- IDS (iduronate 2-sulfatase)
- IFI27 (interferon alpha inducible protein 27)
- INAVA (innate immunity activator)
- IRS2 (insulin receptor substrate 2)
- ISCU (iron-sulfur cluster assembly enzyme)
- KLF5 (KLF transcription factor 5)
- KLHL24 (kelch like family member 24)
- KRT7 (keratin 7)
- LCN2 (lipocalin 2)
- LY75 (lymphocyte antigen 75)
- MAF (MAF bZIP transcription factor)
- MAGEA12 (MAGE family member A12)
- MAGEA3 (MAGE family member A3)
- MAGEA6 (MAGE family member A6)
- MAGED2 (MAGE family member D2)
- MAOA (monoamine oxidase A)
- MAPT (microtubule associated protein tau)
- MGST3 (microsomal glutathione S-transferase 3)
- MUC13 (mucin 13, cell surface associated)
- MVP (major vault protein)
- NBR1 (NBR1 autophagy cargo receptor)
- NEAT1 (nuclear paraspeckle assembly transcript 1)
- NMRK1 (nicotinamide riboside kinase 1)
- NRIP1 (nuclear receptor interacting protein 1)
- NUPR1 (nuclear protein 1, transcriptional regulator)
- OGDHL (oxoglutarate dehydrogenase L)
- ORAI3 (ORAI calcium release-activated calcium modulator 3)
- PBLD (phenazine biosynthesis like protein domain containing)
- PBXIP1 (PBX homeobox interacting protein 1)
- PCK1 (phosphoenolpyruvate carboxykinase 1)
- PDGFC (platelet derived growth factor C)
- PHF1 (PHD finger protein 1)
- PIK3C2B (phosphatidylinositol-4-phosphate 3-kinase catalytic subunit type 2 beta)
- PIK3IP1 (phosphoinositide-3-kinase interacting protein 1)
- PIK3R1 (phosphoinositide-3-kinase regulatory subunit 1)
- PINK1 (PTEN induced kinase 1)
- PLAAT4 (phospholipase A and acyltransferase 4)
- PNMA8A (PNMA family member 8A)
- PRKCD (protein kinase C delta)
- PRSS8 (serine protease 8)
- PSCA (prostate stem cell antigen)
- PSMB8 (proteasome 20S subunit beta 8)
- PSMB9 (proteasome 20S subunit beta 9)
- QPRT (quinolinate phosphoribosyltransferase)
- R3HDM2 (R3H domain containing 2)
- RARRES1 (retinoic acid receptor responder 1)
- RB1CC1 (RB1 inducible coiled-coil 1)
- REG1A (regenerating family member 1 alpha)
- SCNN1A (sodium channel epithelial 1 subunit alpha)
- SELENBP1 (selenium binding protein 1)
- SELENOP (selenoprotein P)
- SEPHS2 (selenophosphate synthetase 2)
- SERPINA1 (serpin family A member 1)
- SESN1 (sestrin 1)
- SGK1 (serum/glucocorticoid regulated kinase 1)
- SH3BGRL (SH3 domain binding glutamate rich protein like)
- SI (sucrase-isomaltase)
- SIDT2 (SID1 transmembrane family member 2)
- SLC35E2B (solute carrier family 35 member E2B)
- SLC67A1 (solute carrier family 67 member 1)
- SLPI (secretory leukocyte peptidase inhibitor)
- SOX4 (SRY-box transcription factor 4)
- SULT1A1 (sulfotransferase family 1A member 1)
- SULT1A2 (sulfotransferase family 1A member 2)
- SYT17 (synaptotagmin 17)
- TAX1BP1 (Tax1 binding protein 1)
- TMBIM6 (transmembrane BAX inhibitor motif containing 6)
- TMSB15A (thymosin beta 15A)
- TMT1A (thiol methyltransferase 1A)
- TNFSF10 (TNF superfamily member 10)
- TOX (thymocyte selection associated high mobility group box)
- TOX3 (TOX high mobility group box family member 3)
- TPP1 (tripeptidyl peptidase 1)
- TRIM8 (tripartite motif containing 8)
- TSC22D3 (TSC22 domain family member 3)
- TSPAN31 (tetraspanin 31)
- TSPAN6 (tetraspanin 6)
- TTC39A (tetratricopeptide repeat domain 39A)
- TUBA1A (tubulin alpha 1a)
- UCP2 (uncoupling protein 2)
- VAT1 (vesicle amine transport 1)
- VNN1 (vanin 1)
- WBP1L (WW domain binding protein 1 like)
- WDTC1 (WD and tetratricopeptide repeats 1)
- WFDC2 (WAP four-disulfide core domain 2)
- WWOX (WW domain containing oxidoreductase)
- YPEL5 (yippee like 5)
- ZNF91 (zinc finger protein 91)

Decreased expression (124):
ABCC4, GINS2, UPP1, HOPX, NPM1, GZMK, ACSL3, MREG, CENPU, ASNS, AGPAT5, FGFBP1, TFRC, MYC, BOP1, CKS2, RANBP1, SLC7A1, POLE2, ELOVL6, GLS, EIF5A, UBE2C, HSPA8, SNRPB,
CDC20, ITGAE, SQLE, FOSL1, GINS1, CKS1B, PLCXD1, TMEM158, NOP16, PNP, TK1, RUBCNL, RAN, DUSP6, NOP56, CXCL9, MRPL12, NME1, FABP5, SUV39H1, C1QBP, LMNB2, TGFB1, DLGAP5, CXCL11,
TYMS, EIF4E, HSPD1, CPE, RAD51, ZWINT, DTL, PHLDA1, CCNF, GZMA, MELK, DKK1, CDC25A, PPAT, PAICS, UBE2S, TXNDC9, PRC1, CTPS1, CD320, DDX21, GNLY, GNG11, AURKA, EIF1AX,
RRM2, MRTO4, EREG, RFC2, CSE1L, TMPO, MYBL2, TRIP13, CDC6, LBR, H2AX, MCM10, CD9, EZH2, EEF1E1, PTGS2, CDK1, TCL1A, CCNA2, IER3, ADAM9, PUS7, SERPINE2, MRPS12, P2RX5,
CEMIP, SLC7A5, PSMD14, SRM, MAD2L1, CTNNAL1, HPRT1, AK4, GAL, CD52, PYCR1, CDT1, MCM5, YWHAE, FSCN1, MCM4, BIRC5, IGHM, PCNA, PCLAF, NOLC1, CHEK2, ENO1, MCM6
